# CPC014 HA1E 6H-v4877-10.0

Organism: Homo sapiens
Source: Enrichr library LINCS L1000 Chem Pert
Set type: genes differentially expressed after treatment with a drug or compound
Resource: https://clue.io/

Up-regulated or higher (167):
ABCA5, ACTL8, ADAM2, ADAMTS7, ADO, ALDOC, AMDHD2, ANGPTL2, ANKRD10, ANO10, AP2S1, APOE, APOO, ARAP3, ARHGAP33, ARHGAP35, ARHGAP6, ARID5B, ARMH3, ATAD3A, ATF1, ATP2B3, ATPAF2, B3GALNT1, B4GALT3,
BAP1, BCLAF1, BHLHE40, C1orf54, C3, CA4, CACNG4, CACNG5, CALM1, CALU, CASP6, CCL25, CCR9, CD3G, CD4, CD44, CDK11A, CDK13, CENPF, CEP164, CIAO3, CLDN7, CLN8, CLPTM1, COBL,
COMMD10, COMMD4, CPM, CRYGB, CSN1S1, CSTF2T, CTRL, CYP3A7, DDX28, DHTKD1, DMAC2, DNAAF2, DNAJA3, DR1, DSTN, DUS4L, DYRK1B, ECD, EDA, EGFR, EHD2, EIF2AK1, EIF4EBP2, ELAC2, EN1,
EZH2, FAM107A, FAM149B1, FBXL12, FBXO28, FCHSD2, FGFBP1, FLAD1, FLNC, FOXC2, FRY, FUT3, FZD8, GALNS, GALNT2, GARRE1, GCAT, GCFC2, GET1, GGA2, GGCX, GIN1, GLRA3, GNAT1, GPC1,
GPR107, GREM2, GUCY1B1, GUCY1B2, GYPA, GZMA, HCK, HDAC6, HFE, HGD, HNF4G, HOMER2, HOPX, HSF1, HTR3A, IFNA2, IGFBP3, IPO9, ITFG2, ITGA5, ITGA6, ITIH4, KCNK5, KIF18B, KIF5C,
KXD1, LOC100505650, LSM14A, MOCS2, MYOZ2, NOX4, NPC1, NPM1, NR1H2, PAX8, PIGH, PPP1R17, PSMA2, PSMA7, PTMA, PWP1, PYGO1, QKI, RBMS1, REG1CP, RFC2, RGS2, RPL28, SH3BP5, SLC19A4P,
SLC35A1, SPEN, SRSF11, STK38, SYK, TBC1D1, TBC1D31, TCF3, UBE2C, UBQLN2, UBTD1, UTP14A, VAPB, XPO7, ZNF821, ZNF83, ZNF862

Down-regulated or lower (147):
- ABCG1 (ATP binding cassette subfamily G member 1)
- ACAA1 (acetyl-CoA acyltransferase 1)
- ACTL7A (actin like 7A)
- ADAM28 (ADAM metallopeptidase domain 28)
- ADO (2-aminoethanethiol dioxygenase)
- AGFG2 (ArfGAP with FG repeats 2)
- AGRN (agrin)
- AHNAK (AHNAK nucleoprotein)
- AICDA (activation induced cytidine deaminase)
- AJAP1 (adherens junctions associated protein 1)
- AKAP7 (A-kinase anchoring protein 7)
- AKT3 (AKT serine/threonine kinase 3)
- ALDH9A1 (aldehyde dehydrogenase 9 family member A1)
- ALDOA (aldolase, fructose-bisphosphate A)
- ANGEL2 (angel homolog 2)
- APPBP2 (amyloid beta precursor protein binding protein 2)
- ARFGEF1 (ARF guanine nucleotide exchange factor 1)
- ASB8 (ankyrin repeat and SOCS box containing 8)
- ATOX1 (antioxidant 1 copper chaperone)
- BDH1 (3-hydroxybutyrate dehydrogenase 1)
- BIRC2 (baculoviral IAP repeat containing 2)
- C12orf43 (chromosome 12 open reading frame 43)
- C2orf68 (chromosome 2 open reading frame 68)
- CAPN1 (calpain 1)
- CCDC88A (coiled-coil and HOOK domain protein 88A)
- CCL19 (C-C motif chemokine ligand 19)
- CCT8L2 (chaperonin containing TCP1 subunit 8 like 2)
- CCZ1 (CCZ1 vacuolar protein trafficking and biogenesis associated)
- CD163 (CD163 molecule)
- CD320 (CD320 molecule)
- CD6 (CD6 molecule)
- CDKN2AIP (CDKN2A interacting protein)
- CFAP410 (cilia and flagella associated protein 410)
- CGREF1 (cell growth regulator with EF-hand domain 1)
- CHD3 (chromodomain helicase DNA binding protein 3)
- CLEC1B (C-type lectin domain family 1 member B)
- COL4A3 (collagen type IV alpha 3 chain)
- COPB2 (coat protein complex I subunit beta 2)
- COPS8 (COP9 signalosome subunit 8)
- CORIN (corin, serine peptidase)
- CORO1A (coronin 1A)
- COX7C (cytochrome c oxidase subunit 7C)
- CPA2 (carboxypeptidase A2)
- CRTC3 (CREB regulated transcription coactivator 3)
- CRY2 (cryptochrome circadian regulator 2)
- CRYZ (crystallin zeta)
- CTBS (chitobiase)
- CTSD (cathepsin D)
- CYP1A1 (cytochrome P450 family 1 subfamily A member 1)
- CYP2A6 (cytochrome P450 family 2 subfamily A member 6)
- CYP2E1 (cytochrome P450 family 2 subfamily E member 1)
- DACH1 (dachshund family transcription factor 1)
- DBR1 (debranching RNA lariats 1)
- DECR2 (2,4-dienoyl-CoA reductase 2)
- DENR (density regulated re-initiation and release factor)
- DHX9 (DExH-box helicase 9)
- DNTTIP2 (deoxynucleotidyltransferase terminal interacting protein 2)
- DPT (dermatopontin)
- DRAP1 (DR1 associated protein 1)
- DSC2 (desmocollin 2)
- DSP (desmoplakin)
- DYNC1LI2 (dynein cytoplasmic 1 light intermediate chain 2)
- EGFR (epidermal growth factor receptor)
- EHD2 (EH domain containing 2)
- EIF3A (eukaryotic translation initiation factor 3 subunit A)
- EIF3M (eukaryotic translation initiation factor 3 subunit M)
- EIF4G3 (eukaryotic translation initiation factor 4 gamma 3)
- ELK4 (ETS transcription factor ELK4)
- EMG1 (EMG1 N1-specific pseudouridine methyltransferase)
- EPAS1 (endothelial PAS domain protein 1)
- EPHB6 (EPH receptor B6)
- EYA2 (EYA transcriptional coactivator and phosphatase 2)
- EZR (ezrin)
- FAM53B (family with sequence similarity 53 member B)
- FANCE (FA complementation group E)
- FBXL6 (F-box and leucine rich repeat protein 6)
- FEV (FEV transcription factor, ETS family member)
- FH (fumarate hydratase)
- FLAD1 (flavin adenine dinucleotide synthetase 1)
- FOXM1 (forkhead box M1)
- FUBP1 (far upstream element binding protein 1)
- FXR1 (FMR1 autosomal homolog 1)
- G3BP2 (G3BP stress granule assembly factor 2)
- GDI2 (GDP dissociation inhibitor 2)
- GGA1 (golgi associated, gamma adaptin ear containing, ARF binding protein 1)
- GJD2 (gap junction protein delta 2)
- GPRASP1 (G protein-coupled receptor associated sorting protein 1)
- H2BC8 (H2B clustered histone 8)
- HADHB (hydroxyacyl-CoA dehydrogenase trifunctional multienzyme complex subunit beta)
- HBS1L (HBS1 like translational GTPase)
- HDLBP (high density lipoprotein binding protein)
- HLA-DRA (major histocompatibility complex, class II, DR alpha)
- HLF (HLF transcription factor, PAR bZIP family member)
- HLTF (helicase like transcription factor)
- HNRNPH2 (heterogeneous nuclear ribonucleoprotein H2)
- HOXD10 (homeobox D10)
- IDH3B (isocitrate dehydrogenase (NAD(+)) 3 non-catalytic subunit beta)
- IDH3G (isocitrate dehydrogenase (NAD(+)) 3 non-catalytic subunit gamma)
- IFT81 (intraflagellar transport 81)
- IGF2R (insulin like growth factor 2 receptor)
- IGHM (immunoglobulin heavy constant mu)
- IGSF3 (immunoglobulin superfamily member 3)
- IL13RA1 (interleukin 13 receptor subunit alpha 1)
- ILRUN (inflammation and lipid regulator with UBA-like and NBR1-like domains)
- KANSL1L (KAT8 regulatory NSL complex subunit 1 like)
- MAPKAPK2 (MAPK activated protein kinase 2)
- MAPKAPK5-AS1 (MAPKAPK5 antisense RNA 1)
- MAPKBP1 (mitogen-activated protein kinase binding protein 1)
- ME2 (malic enzyme 2)
- MELK (maternal embryonic leucine zipper kinase)
- MEST (mesoderm specific transcript)
- MRM2 (mitochondrial rRNA methyltransferase 2)
- MROH9 (maestro heat like repeat family member 9)
- NEU2 (neuraminidase 2)
- NRP2 (neuropilin 2)
- NUP133 (nucleoporin 133)
- OLFML2B (olfactomedin like 2B)
- OSER1 (oxidative stress responsive serine rich 1)
- P2RY14 (purinergic receptor P2Y14)
- P2RY2 (purinergic receptor P2Y2)
- PCDH1 (protocadherin 1)
- PGGHG (protein-glucosylgalactosylhydroxylysine glucosidase)
- PROM1 (prominin 1)
- PRPF18 (pre-mRNA processing factor 18)
- QTRT2 (queuine tRNA-ribosyltransferase accessory subunit 2)
- RB1 (RB transcriptional corepressor 1)
- RBCK1 (RANBP2-type and C3HC4-type zinc finger containing 1)
- RECK (reversion inducing cysteine rich protein with kazal motifs)
- RETREG2 (reticulophagy regulator family member 2)
- RFX5 (regulatory factor X5)
- SBSPON (somatomedin B and thrombospondin type 1 domain containing)
- SDHAF3 (succinate dehydrogenase complex assembly factor 3)
- SPDL1 (spindle apparatus coiled-coil protein 1)
- ST8SIA2 (ST8 alpha-N-acetyl-neuraminide alpha-2,8-sialyltransferase 2)
- STK10 (serine/threonine kinase 10)
- STX1A (syntaxin 1A)
- TALDO1 (transaldolase 1)
- TNFAIP8 (TNF alpha induced protein 8)
- TOP2A (DNA topoisomerase II alpha)
- TRIM2 (tripartite motif containing 2)
- USP14 (ubiquitin specific peptidase 14)
- ZNF593 (zinc finger protein 593)
- ZNF783 (zinc finger protein 783)
- ZNF79 (zinc finger protein 79)
- ZNHIT2 (zinc finger HIT-type containing 2)
- ZNHIT3 (zinc finger HIT-type containing 3)
- ZNHIT6 (zinc finger HIT-type containing 6)
